Organism: Homo sapiens
Source: Enrichr library L1000 Kinase and GPCR Perturbations
Set type: genes differentially expressed after knockdown, knockout, mutation or overexpression of the named gene
Resource: https://clue.io/

Up-regulated or higher (300):
ABCB4, ABCC2, ABCF2, ABO, ADAMTS7, AHI1, AKAP3, AMELY, ANGPT1, ANP32A-IT1, AOC4P, APOC2, APOL2, ARHGAP1, ARHGAP33, ARL15, ARNT, ARPC1A, ATP2A1, ATP5F1B, ATP5ME, BDKRB1, BORCS8, C1orf116, C22orf46P,
C2CD2, CA5A, CABP5, CAPN11, CCDC106, CCDC88A, CCL7, CCT8L2, CD14, CD164, CD69, CDK10, CDX2, CEP68, CHMP4A, CHRD, CLEC1B, CNOT3, COBLL1, COL19A1, COL6A3, COQ7, CORO7, CPB2, CPSF1,
CRK, CUL4B, CXCL9, DCAF16, DGCR11, DGCR6L, DLX6, DMAC2, DPF3, DRD3, DRICH1, DST, DYRK1B, ECH1, EIF2B3, ELL, ELL2, ENTPD2, ENTREP3, ETV2, EXD3, EXTL2, EYA3, FAXDC2, FBRS,
FCN2, FECH, FETUB, FGF22, FHL5, FKBP8, FKRP, FLJ11710, FOXC2, FOXP3, FRMD8, GATAD1, GBX2, GDI1, GFER, GIMAP4, GIT2, GLRB, GOLGA8A, GPER1, GPR183, GPR6, GPT, GRN, GTF2F1,
GTF3C5, GYG2, HIVEP1, HLA-DOB, HNF1A, HNF4A, HPSE, HRH2, HTR2C, HTR6, HTR7, IDS, IFT81, IGLV4-60, IL23A, IL3RA, INPP4A, IQCC, ITGA9, ITPR2, JAG1, JPH2, KCNA4, KCNC3, KCND3,
KCNJ14, KCNQ2, KCTD20, KIAA0509, KIR2DL2, KLRK1, KRT33B, KRT75, LBX1, LETM1, LOC100131510, LOC100507619, LYPLA2, MAP3K11, MAPK8IP3, MARCHF5, MARK4, MAX, MECOM, MED17, MEGF6, MEP1B, MEX3C, MGC2752, MKKS,
MLL4, MMP24, MPC2, MRPL19, MTHFD2, MVP, MXD1, MYF5, MYL2, NDUFB2, NDUFB7, NDUFS6, NECAB3, NOCT, NOL7, NR1I3, NT5M, OCLM, OPRD1, OR10H1, OR12D2, PACC1, PAPSS1, PARP3, PCDHB12,
PCYT1B, PDCD5, PGAP3, PIAS1, PKD1, PLA2G2D, PLAAT2, PLCB1, PLPPR4, PLXNA1, PNO1, PNPLA3, POLL, POLR3E, POSTN, PPARGC1A, PRDM16, PRKAG2, PRKN, PRKY, PRR16, PRRC2C, PSG7, PTPRJ, PUS7,
PXN, RAB2A, RACK1, RAD23A, RAD50, RAP1GAP, RARB, RAX, RELN, RGS6, RGSL1, RIOK3, ROS1, RPL13, RPL18, RPLP1, RTEL1, SACK1E, SARS2, SCAND2P, SCFD1, SCGB1A1, SCN1A, SCPEP1, SDK2,
SEMA4A, SERPINB8, SGPL1, SIGLEC15, SIGLEC9, SIRPB1, SLC16A3, SLC22A7, SLC25A5, SLC26A1, SLC27A5, SLC5A5, SLC9A7, SMA4, SMIM7, SMO, SNED1, SNRNP35, SORBS2, SPAG8, SSTR5, SSX1, ST6GAL1, STIMATE, SUPT5H,
TAAR5, TAP2, TBC1D30, TBC1D31, TBCE, TBX19, TBX6, THNSL1, TLE6, TLR4, TNFAIP3, TNFRSF9, TOMM20, TONSL, TP53AIP1, TRAF3IP3, TRAPPC6A, TRAPPC9, TRIM17, TSC2, TSPO, TSPY1, TTR, TUBA8, TUBB6,
TUBGCP2, TXNL4A, UBTD1, UGT2B4, UPK1A, VANGL1, VARS1, VEZT, VPS16, VPS28, VPS52, VRK3, WDR77, WNT16, XCR1, ZBTB17, ZBTB43, ZBTB7B, ZKSCAN1, ZNF444, ZNF646, ZNF750, ZNF767P, ZSCAN2, ZSWIM8

Down-regulated or lower (300):
ABCG2 ABHD18 ACE2 ACSL6 ACTR10 ACTR1B ACYP1 ADAM18 ADGRG3 ADGRG6 ADIPOR2 AHCYL1 ALKBH1 ANKRD1 ANKS1B AQR AREL1 ARFGEF2 ARHGEF28 ASB4 ATAD5 ATF2 BICDL1 BNIP3 BORA
BRCA1 BTD BUB1 C1orf174 C1orf50 CACNA1G CALM2 CBLN1 CCDC15 CCDC85B CCDC86 CCS CD3G CDC25C CDCA3 CDKN2C CENPC CENPO CENPQ CENPU CER1 CFAP298 CRY2 CSTF1 CTAGE11P
CTNNBIP1 CTRB2 CUL2 DCHS2 DCTN4 DCUN1D4 DGKG DGKQ DHFR DIAPH2-AS1 DIS3 DNAJC13 DNAJC8 DPY19L1P1 DRG2 DSN1 DTL DYNC1LI2 E2F8 EFCAB14 EIF2AK3 EIF2B5 ELOA2 EPB42 ERLIN2
ESR1 FAM124B FAM168A FAM66D FASTKD2 FDXR FEN1 FGFR1 FIP1L1 FLJ20712 FOXD3 FSCN2 FUBP3 FUT8 GABRA2 GABRG3 GAD2 GADD45B GAPDH GAR1 GCC2 GEMIN4 GINS3 GIPR GLI3
GLO1 GLP2R GMPS GPR176 GRIK2 GRK5 GSTCD GSTM2 H2BC13 H2BC14 H3C8 H4C4 H4C5 H4C6 H4C7 HACD3 HAT1 HIC1 HMGN2 HTT IAPP IFNA1 IK INSL4 JADE3
JAK1 JAK3 KAZN KCNH1 KCNJ13 KIAA1661 KIF11 KLHL18 KRT35 KRT36 KRT37 KRT8 KRT85 LAS1L LLPH LMF1 LOC100505870 LRIF1 LRP8 MAP7D3 MAPK1IP1L MCHR1 MDFI MDM2 MED27
MED4 MFAP1 MLX MMP16 MMP27 MNAT1 MORF4L2 MRPL33 MRPS7 MSH4 MSX2 MTERF1 MTHFD1 MTMR7 MTREX MUC13 MYL12B MYO16 MYO19 MYO1F NBN NDST4 NECTIN3 NOP16 NR2C2
NRXN1 NSL1 NTS NUDC NUDT9 NUP50 NUP85 NUSAP1 ORC5 P2RY6 PARD6B PARP16 PCCA PCNA PDGFB PDZD7 PEX1 PEX14 PHAF1 PIN1P1 PIN4 PJA1 PKDREJ PKNOX2 PNLIPRP2
POLR2H PPP3CA PPT1 PPY2P PRDM5 PRIM1 PRORP PSMA2 PSMA3 PSMB6 PSME1 PTPN1 PTPRG PTTG2 RAB7A RAB8B RAD51 RAVER2 RBL1 REPS1 REPS2 RGS11 RIPPLY3 RNF113A RNF17
RPL32 RPS10 RPS20 RPS4X RRN3P1 RSU1 SASH3 SCN9A SELENOT SEMA3B SETD3 SHMT1 SIRAL2 SKA1 SLC18A1 SLC22A6 SLC37A1 SLC39A1 SLC47A1 SLC66A3 SLFN12 SMPDL3B SNRPG SNTB2 SPATA6L
SPO11 ST8SIA2 STAT1 STEEP1 SUCO SUMO1 SUPT3H TACC1 TERF2 TIMM9 TM2D3 TMPO TMT1A TNIP1 TOP3A TP53BP2 TPRA1 TRAIP TRIM15 TTLL5 TYRO3 UBE2A UBXN2B USO1 USP12
USP33 UTY VAPA VCX2 VPS13C WASHC4 WASHC5 WFDC1 WRAP53 ZBTB6 ZCWPW1 ZFC3H1 ZNF142 ZNF174 ZNF180 ZNF184 ZNF202 ZNF324 ZNF345 ZNF442 ZNF606 ZNF813 ZNHIT1 ZNHIT3 ZPR1P1

Gene set: PPARA knockdown 96h HT29
